# BRD-K37206356_-666_MCF7_24.0_h_10.0_um

Organism: Homo sapiens
Source: Harmonizome dataset LINCS L1000 CMAP Signatures of Differentially Expressed Genes for Small Molecules
Set type: small molecule perturbation
Association: gene-small molecule associations by differential expression of gene following small molecule perturbation
Measurement: gene expression by L1000 assay

Increased expression (30):
- IMPA2 (inositol monophosphatase 2)
- FKBP11 (FKBP prolyl isomerase 11)
- TSKU (tsukushi, small leucine rich proteoglycan)
- AKR1B10 (aldo-keto reductase family 1 member B10)
- AKR1C2 (aldo-keto reductase family 1 member C2)
- DEFB1 (defensin beta 1)
- PUS7 (pseudouridine synthase 7)
- ALDH1A1 (aldehyde dehydrogenase 1 family member A1)
- DAPK1 (death associated protein kinase 1)
- F2RL1 (F2R like trypsin receptor 1)
- 1060P11.3
- GPX3 (glutathione peroxidase 3)
- TKT (transketolase)
- CDC42BPA (CDC42 binding protein kinase alpha)
- ADORA2B (adenosine A2b receptor)
- AKR1B1 (aldo-keto reductase family 1 member B)
- EREG (epiregulin)
- CAV1 (caveolin 1)
- NISCH (nischarin)
- PAEP (progestagen associated endometrial protein)
- S100A2 (S100 calcium binding protein A2)
- FAM3C (FAM3 metabolism regulating signaling molecule C)
- FIS1 (fission, mitochondrial 1)
- SLC7A5 (solute carrier family 7 member 5)
- AXL (AXL receptor tyrosine kinase)
- FOSL1 (FOS like 1, AP-1 transcription factor subunit)
- FSD1 (fibronectin type III and SPRY domain containing 1)
- CCDC85B (coiled-coil domain containing 85B)
- GNB5 (G protein subunit beta 5)
- ENPP2 (ectonucleotide pyrophosphatase/phosphodiesterase 2)

Decreased expression (49):
- ANXA9 (annexin A9)
- C7 (complement C7)
- CFD (complement factor D)
- CIRBP (cold inducible RNA binding protein)
- CRABP2 (cellular retinoic acid binding protein 2)
- CRIP2 (cysteine rich protein 2)
- CSRP1 (cysteine and glycine rich protein 1)
- ERI2 (ERI1 exoribonuclease family member 2)
- ESR1 (estrogen receptor 1)
- EVL (Enah/Vasp-like)
- FDFT1 (farnesyl-diphosphate farnesyltransferase 1)
- GHR (growth hormone receptor)
- GSN (gelsolin)
- GSTM3 (glutathione S-transferase mu 3)
- H1-2 (H1.2 linker histone, cluster member)
- H2AC6 (H2A clustered histone 6)
- H2BC12L (H2B clustered histone 12 like)
- H2BC5 (H2B clustered histone 5)
- H2BC6 (H2B clustered histone 6)
- H2BC7 (H2B clustered histone 7)
- H2BC8 (H2B clustered histone 8)
- H2BC9 (H2B clustered histone 9)
- IFI44 (interferon induced protein 44)
- IFI6 (interferon alpha inducible protein 6)
- IFIT1 (interferon induced protein with tetratricopeptide repeats 1)
- IGFBP5 (insulin like growth factor binding protein 5)
- IL1R1 (interleukin 1 receptor type 1)
- INSIG1 (insulin induced gene 1)
- ISG15 (ISG15 ubiquitin like modifier)
- LGALS3 (galectin 3)
- LGALS3BP (galectin 3 binding protein)
- LRIG1 (leucine rich repeats and immunoglobulin like domains 1)
- MGP (matrix Gla protein)
- MINDY1 (MINDY lysine 48 deubiquitinase 1)
- MUC1 (mucin 1, cell surface associated)
- NFIB (nuclear factor I B)
- NPY1R (neuropeptide Y receptor Y1)
- PEX11A (peroxisomal biogenesis factor 11 alpha)
- PRR15L (proline rich 15 like)
- SC5D (sterol-C5-desaturase)
- SCD (stearoyl-CoA desaturase)
- SLC19A2 (solute carrier family 19 member 2)
- SLC24A3 (solute carrier family 24 member 3)
- SLC35A3 (solute carrier family 35 member A3)
- TFF3 (trefoil factor 3)
- TMEM135 (transmembrane protein 135)
- TOB1 (transducer of ERBB2, 1)
- TSC22D3 (TSC22 domain family member 3)
- UCP2 (uncoupling protein 2)
